Set: lipopolysaccharide (LPS) 11970143 mouse GSE23639 sample 3443
Species: Mus musculus
Database: Enrichr library Drug Perturbations from GEO
Study: GSE23639
Set type: genes differentially expressed after treatment with a drug or compound
Resource: http://www.ncbi.nlm.nih.gov/geo/

Up-regulated or higher (261):
Acod1, Acsl1, Actg1, Actr3, Adgre1, Afp, AI607873, Anxa5, Apobr, Apol9b, Asns, Atf3, B2m, Bcl2a1b, Bcl3, Blnk, Brd2, Bst2, C3, Casp1, Casp4, Ccdc86, Ccl2, Ccl3, Ccl4,
Ccl5, Ccl7, Ccl9, Cd14, Cd40, Cd52, Cd74, Cebpb, Cebpd, Chmp4b, Clec4d, Clec4e, Clec5a, Clic1, Clic4, Cmpk2, Cox17, Csf1, Csf3, Ctsz, Cxcl10, Daxx, Denr, Dusp2, Eef1e1,
Ehd1, Eif2ak2, Esd, Exoc3l4, Ezr, Fabp4, Fam20c, Fam241a, Fbxw17, Fcgr1, Fcgr2b, Gadd45b, Gbp2, Gbp3, Gdf15, Glipr1, Gm13777, Gm6607, Gpr84, H2-D1, H2-K1, H2-M2, H2-Q10, H2-Q2, H2-Q4,
H2-Q5, H2-Q7, H2-T10, H2-T23, H3c14, H3c4, H3f3b, Hax1, Hcar2, Hcls1, Helz2, Hk2, Hmga1, Hmox1, Hp, Hsp90aa1, Icam1, Ier3, Ier5, Ifi204, Ifi205, Ifi27, Ifi35, Ifit1, Ifit2,
Ifit3, Ifrd1, Igsf6, Igtp, Il1b, Il6, Irak2, Irf1, Irf7, Irgm1, Irgm2, Isg15, Isg20, Junb, Jund, Kdm4a, Lamc1, Ldlr, Lgals3bp, Lilrb4a, Limd2, Litaf, Lrp12, Lrrc25, Lrrc8d,
Luc7l3, M6pr, Mapkapk2, Marchf5, Marcks, Marcksl1, Marco, Mat2a, Mcl1, Mcoln2, Morf4l2, Mphosph6, Myd88, Nmi, Nadk, Nampt, Ncf4, Neat1, Nfe2l1, Nfkbia, Nfkbib, Ngdn, Ninj1, Nop58, Nrp2,
Nupr1, Oas1a, Oas1f, Oasl1, Oasl2, Odc1, Ogfr, Or7e178, Parp10, Parp14, Pdgfa, Phf11a, Phf11d, Pi4k2a, Piezo1, Pik3r5, Pirb, Plaur, Plek, Plk2, Pnp, Ppic, Ppp4r2, Prdx1, Prelid3b,
Procr, Psma5, Psma6, Psmb10, Psmb4, Psmb6, Psmb8, Psme1, Pmp22, Ralgds, Rasl2-9, Rcbtb1, Rhoc, Rilpl2, Riox2, Rnf114, Rnf149, Rnf34, Rpl12, Rpl35, Rpl37a, Rpl41, Rpl5, Rplp1, Rplp2,
Rps23, Rps27a, Rps7, Rsad2, Rtp4, Saa1, Saa3, Sap30, Sdc4, Serp1, Spp1, Shisa5, Slc15a3, Slc2a1, Slc2a6, Slc7a8, Slco4a1, Slfn2, Slpi, Snx20, Socs3, Sod2, Sp110, Spryd7, Sqstm1,
Srgn, Srxn1, St3gal1, St3gal5, Stard3, Stat1, Sumo1, Surf4, Tapbp, Tbrg1, Tdrd7, Tlr2, Tmem229b, Tmsb4x, Tnf, Tnfaip2, Tnfaip3, Tnfrsf1b, Tnip1, Tor3a, Tpm4, Tpst1, Traf1, Trafd1, Trex1,
Tuba1c, Txnrd1, Uba7, Ubb, Ube2s, Usp18, Wfdc17, Xaf1, Ywhah, Zfas1, Znrf1

Down-regulated or lower (339):
2510039O18Rik, A430005L14Rik, Abhd4, Acaa2, Acadm, Aco2, Acot13, Adss1, Ahsa1, Akt1, Alox5ap, Amz1, Anapc5, Ankrd13b, Anp32b, Apex1, Apoe, Arl4c, Asf1b, Atp13a2, Atp1a1, Atp5f1c, Atp5f1e, Atp5if1, Atp5mc1,
Atp5mc3, Atp5pd, Atp5pf, Atp5po, Atp6v1g1, AU020206, Aurka, Aurkaip1, Avpi1, BC003965, BC051665, BC055324, Bex3, Birc5, Bola1, Cactin, Calm2, Capzb, Ccdc85b, Ccna2, Ccnb2, Ccne1, Cct7, Cd63, Cd81,
Cdca5, Cdt1, Chaf1a, Chaf1b, Chchd1, Ciao2a, Clec7a, Clhc1, Cluh, Coa3, Comt, Cotl1, Cox14, Cox5a, Cox5b, Cox6a1, Cox8a, Creg1, Cst3, Ctsa, Ctsd, Ctsh, Ctsl, Cyc1, Dazap2,
Dbi, Dctpp1, Ddost, Dek, Dpy30, Dtymk, Dusp7, Dut, Ebp, Ecsit, Ehmt2, Eif3g, Eif3l, Elof1, Emilin2, Erp29, Exo1, Fance, Fasn, Fau, Fbl, Fen1, Fh1, Fhod1, Fkbp3,
Ftl1, Gabarapl1, Gcat, Glrx5, Gmnn, Gmpr, Golm1, Got1, Gpi1, Gpnmb, Gps1, Gpx1, Gpx4, Grcc10, Grn, Gsn, Gstm1, Gsto1, Gstp1, Gtf3a, Gyg1, H1f2, H2ac1, H2ac10, H2ac15,
H2ac20, H2aj, H2ax, H2az1, H2az2, H3f3a, H4c6, H4c9, Haus1, Haus4, Haus8, Hdac5, Hexa, Hexb, Hint1, Hirip3, Hmgb1, Hmgb1-rs17, Hmgb3, Hmgcl, Hmgn1, Hmgn2, Hsp90ab1, Hsp90b1, Hspa14,
Hspd1, Htra2, Ifi30, Impa2, Incenp, Irag2, Isyna1, Itgb5, Itpr3, Kif20a, Kif22, Laptm5, Ldha, Lgals1, Lgals3, Lgmn, Lig1, Lmna, Lpl, Lyl1, Lyz1, Lyz2, Maf1, Mafb, Maged1,
Map1lc3b, Mcm3, Mcm4, Mcm5, Mcm6, Mcm7, Mdh1, Mdh2, Mfge8, Mgst2, Mknk2, Mogs, Mpzl1, Mrpl12, Mrpl14, Mrpl28, Mrpl34, Mrpl36, Mrpl43, Mrps26, Mrps34, Msh6, Msrb1, Msto1, Mt1,
Mt2, Psap, Mtch1, Mtx1, Ncapd2, Nceh1, Ndufa13, Ndufa5, Ndufb10, Ndufb11, Ndufb8, Ndufb9, Ndufs1, Ndufs7, Ndufv1, Nhp2, Nop10, Nrros, Nsmce4a, Nudc, Nup133, Nup85, Oaz1, Oxct1, P4hb, Pagr1a,
Park7, Parp1, Pbxip1, Pclaf, Pcna, Pdxk, Pf4, Pgp, Phb2, Pik3r2, Pimreg, Pkig, Plcg2, Plekho1, Plin3, Plk1, Pold1, Polr1c, Pomgnt2, Pop5, Ppp1ca, Ppp1r14b, Prdx2, Psen2, Psmd2,
Ptgs1, Ptpn18, Ptpra, Rab5if, Rab7b, Rasgrp3, Rbbp7, Rbm14, Rbmxl1, Rcc2, Rcor2, Rfc2, Rfc4, Rgs2, Rnaseh2c, Rnf187, Rnh1, Rp9, Rpa1, Rpl18a, Rpl28, Rpl3, Rpn2, Rps14, Rps8,
Rsrp1, S100a4, Sae1, Sap30l, Sapcd2, Sart3, Scd2, Sdhb, Sdhd, Selenop, Sem1, Serf1, Serinc3, Serpinb1a, Sh3bgrl3, Sipa1l1, Slc25a4, Slc25a5, Slc35b2, Slc6a6, Smdt1, Sppl2b, Sptssa, Srebf1, Srm,
Stmn1, Suclg1, Syngr1, Taldo1, Tceal9, Tgif2, Thap11, Thyn1, Timm13, Timp2, Tipin, Tk1, Tmem109, Tmem158, Tpi1, Trem2, Trim28, Tspan4, Tuba1b, Tuba3a, Tubb5, Tufm, Twf2, Tyrobp, Uba2,
Ubtf, Uhrf1, Uqcc3, Uqcr10, Uqcr11, Uqcrc1, Uqcrh, Vapb, Vdac1, Vegfb, Vkorc1, Ybx1, Zdhhc16
